Organism: Homo sapiens
Source: CM4AI KOLF21J CRISPRi Gene Perturbation Atlas, Harmonizome

Up-regulated genes (225):
ABCC6 ABI3BP ACOT1 ACTL10 AKNAD1 AMHR2 ANGPTL3 ANKS4B ANTXR2 ART1 ASB9 ASDURF ATF2 ATF7IP ATP13A5 ATP2B3 AVP BAAT BARX2 BHLHA15 BRK1 BTBD19 BTD BTNL8 C16orf86
C1QTNF1 C2CD4B CACNG1 CALHM1 CATSPERH CCDC149 CCDC27 CCDC42 CCL15 CCL25 CCP110 CD274 CD34 CD79A CEACAM8 CFAP299 CFHR3 CGB2 CHADL CLDN34 CLEC4D CLIC5 CLYBL COLGALT1 COX7B2
CST11 CSTL1 CT55 CTC1 CTXND2 DEFB108B DHRS2 DIRAS3 DLD DNAH12 DNAJC17 DRC1 DTHD1 DUXB EDN1 EIF2S3B ERH FAIM2 FAM240C FAXC FGF6 FNDC9 FOLR2 FOSB FXYD3
GABRD GALNT15 GBP1 GH2 GIPC2 GJB4 GJD2 GLIS1 GLS2 GMFG GNAT3 GOLT1A GPHB5 GPR142 GPR17 GPR55 GRAP GSDMA GUCY2D H2AC11 H2BC8 HACL2 HBA2 HBZ HCRTR2
HIRA HMGCS2 IFI35 IHO1 IL26 IQCH ISLR ITGB6 ITK KCNA2 KCNE2 KCNS2 KLK3 KRABD1 KRT20 LAIR1 LBX2 LHFPL7 LOC124901449 LOC124902436 LOC124906010 LRRC25 LRRC61 LY6G6C LY6G6D
MAGEA10 MAP1LC3C MARF1 MBP MT1A MYBPC3 MYL1 MYMK NACC1 NEU4 NKX6-2 NLRP14 NOS2 NOX3 NPIPB8 NR1H4 NRGN OGN OR13A1 OR2T8 ORM1 ORM2 OSBPL10 OTOS OVCH1
OXER1 PCDHGB2 PIDD1 PLAAT4 PLAGL2 PLEKHG7 PNMA6F POU2AF1 PRDM6 PRR35 PRRT1B PRSS21 PSG2 QRFP RAD51D RERGL REV1 RIMBP2 RIPK3 RLN1 RSPH10B SAMD11 SBSN SDR16C5 SEBOX
SEC23A SEPTIN2 SFTPB SH2D3C SHCBP1L SLC22A13 SLC2A5 SLC33A1 SLC35G6 SLC4A1 SLC52A2 SLC6A18 SLITRK2 SNX2 SNX7 SPACA1 SPACA5 SPDEF SPEF1 SPINK9 SPTBN5 SSTR3 STMND1 STOM STOML3
TAF9B TAS2R19 TESPA1 TEX13C TEX46 TLR6 TMEM121 TMEM63B TMEM86B TMPRSS11F TNS4 TP63 TRAT1 TRIM31 TSN TSPAN8 TTC9B TUBAL3 UCN VPS52 XPNPEP2 ZFYVE19 ZNF366 ZNF778 ZNF846

Silenced gene: ATG4B
